Suppression Znf217-Induced Akt Osteosarcoma GSE147413 1
Homo sapiens, Enrichr library RNAseq Automatic GEO Signatures Human

Study: GSE147413
Set type: genes differentially expressed between conditions of a GEO RNA-seq study

Up-regulated or higher (250):
ABCB1, ABCB6, ABCG2, ABHD4, AC009022.1, ACY3, ADAM28, ADAP1, ADGRF4, AIFM2, AIM2, AKR1B10, AKR1C1, AKR1C2, ANGPT1, ANGPTL1, ANKRD22, ANXA1, AOPEP, APOL2, APOL3, APOL6, ATP10D, ATP6V0D2, BIRC3,
BTN3A2, BTN3A3, C3AR1, C6orf58, CA8, CABCOCO1, CALCRL, CALHM5, CARD6, CBY1, CCDC102B, CCL3, CCPG1, CD96, CDK15, CFAP206, CFH, CFHR1, CFI, CH25H, CHST4, CLCA3P, CLU, CMAHP, COL24A1,
COL4A6, COL5A2, COL8A1, CSAG2, CSMD3, CTD-3138B18.4, CTSC, CXCL11, CXCL3, CYB561, CYP39A1, DDX10, DGKI, DHCR7, DNAAF4, DNAAF8, DOCK8, EEPD1, ELOVL4, ENPEP, ENTPD7, EPDR1, EPSTI1, ERAP1, EVI2B,
EYA4, F2RL2, FAM187A, FAM86HP, FBXW10, FBXW10B, FGFBP3, FTL, GALNT3, GASK1A, GASK1B, GCLC, GCNT2, GCNT3, GLA, GLT8D2, GPR141, GRHL3, H2BC18, HDAC4, HECW2, HEG1, HEPH, HERC6, HINT3,
HMGCS1, HMGN5, HMOX1, HSD17B7, HSPA4L, IDH1, IDI1, IFI16, IFI35, IFI44, IFI44L, IFI6, IFIH1, IFIT1, IFIT2, IFIT3, IFT22, IFT70A, IGSF10, IGSF11, IL18, IL18RAP, IL6R, IRF1, KIAA0319,
KRT222, KYNU, L3HYPDH, LIPH, LMLN, MANSC4, MAP3K5, MAPRE2, MCTP1, ME1, MGST1, MICB, MMAB, MMP7, MNS1, MRO, MSMO1, MTUS1, MVK, MYO5B, MYPN, NDST3, NKAIN3, NKIRAS1, NMI,
NNMT, NRG4, OAS1, OSGIN1, P3H2, P4HA3, PADI1, PARM1, PARP14, PARP9, PCDH10, PCDH7, PCDH9, PGD, PHTF1, PI3, PIK3R3, PIR, PKIA, PLAAT4, PLAC1, PLPP3, PLS1, PLSCR4, PRKCQ,
PWWP3B, RAB27B, RAB5IF, RADX, RAET1E, RIGI, RNF43, ROBO1, RP11-298A10.2, RP11-443P15.2, RP11-632K20.2, RP11-651P23.4, RPRM, RSPO3, SAMD9L, SAMHD1, SC5D, SCGN, SCN3A, SELL, SEMA3C, SEMA3E, SERPINB3, SERPINB4, SERTM2,
SGK3, SHC4, SLC18B1, SLC37A1, SLC38A7, SLC39A8, SLC7A11, SLCO2B1, SLFN11, SMIM10, SMPDL3B, SPAG1, SPATA12, SPP1, SPTA1, SQSTM1, STAMBPL1, STAT4, SULT1A4, SYNM, TAPBPL, TDO2, TFEC, THEM6, TLR6,
TM4SF19-DYNLT2B, TMEM71, TMX4, TNIP3, TRANK1, TRIM16, TRIM16L, TRIM69, TRIM74, TRIML2, TRPA1, TRPC4, TRPV2, TSBP1, TSPAN1, TSPAN7, TSPAN8, TUBAL3, UBXN11, USP18, VIT, WDR72, XKR3, ZC3HAV1, ZSCAN31

Down-regulated or lower (250):
ABCA1, AC138969.4, ADAM10, ADAM19, ADAMTS6, ADGRB1, AEBP1, AHNAK, AHNAK2, AHSA2P, AJUBA, ALDH1A3, AMOTL2, ANAPC15, ANPEP, AP3S1, ARHGAP29, ARHGEF3, ARPC1A, ASB1, ATF4, ATP2B4, ATP8B2, AXL, BASP1,
BAZ1A, BAZ2A, BGN, BRWD1, BTF3, C12orf75, C1orf52, CAMK2N1, CARS1, CASP3, CBS, CCDC85C, CCN1, CD24, CD59, CDC42BPB, CERK, CH17-264B6.4, CH17-472G23.4, CITED1, CKAP2L, CKAP4, CLPTM1L, COA5, COL6A1,
CORO1C, CPNE7, CREB3L1, CTDSP2, CTIF, CTSB, CTSV, CYP11A1, DACT1, DBN1, DCHS1, DLC1, DNAJB1, DNAJC19, EFNB1, EIF3L, ELK3, ELOVL7, EML4, ENG, ERMP1, ETS1, F2R, FAM171A1, FBLN2,
FBN2, FERMT1, FKBP9, FMNL3, FN1, FOSL1, FOXD1, FRMD4A, FUT8, FXYD6, GDNF, GIPC3, GNB1, GPBP1L1, GPSM1, H3-3A, HBEGF, HDAC1, HDGF, HIC1, HIVEP3, HMGA1, HMGA2, HNRNPUL2, HYAL2,
IFFO2, IGF2BP2, INSIG1, INSYN1, JADE2, JAK1, JUN, KALRN, KCNG1, KCNMA1, KIAA1549L, KIF5C, KLF6, KRT81, LANCL1, LGI2, LRRC8A, MAP2K3, MARCHF6, MARCKSL1, MATN3, MCUB, MFAP2, MGAT3, MINDY2,
MKNK2, MMP14, MMP9, MMRN2, MN1, MRPL37, MSL1, MTPN, MYC, MYH16, MYO10, MYO7B, NARS1, NID1, NOG, NPAS2, NR1D2, NTSR1, NUAK1, NUDT16L1, OSBP2, OSTC, OXTR, PBX3, PDHA1,
PDZD2, PGF, PHF13, PLOD3, PNRC2, PODXL, PPIL1, PPP2R3A, PRRT2, PTK6, PTPN9, PTPRF, PTPRS, PXN, PYCR1, PYGB, RAB1A, RAB22A, RAD21, RAPGEF3, RASSF3, RASSF8, RBPJ, RHOB, RP11-315D16.2,
RP11-566K11.2, RP11-98L5.4, RPS19BP1, SAMD1, SASH1, SCARA3, SCARF2, SCD5, SCUBE3, SEMA7A, SERINC2, SERPINE1, SF3B2, SFRP1, SH3BGRL3, SH3KBP1, SIX4, SLC20A1, SLC4A7, SMTN, SNAI2, SNCB, SNX30, SORCS2, SOX12,
SOX7, SOX9, SPOCD1, SPTBN1, SSBP3, ST6GAL1, STMN3, STRN4, SULF2, SUMO2, SYNE3, SYT7, TCEA1, TCF7L2, TENT5B, THBD, TIMP3, TLE1, TM4SF1, TM6SF1, TMED10, TMEM200B, TNC, TNS1, TOR1AIP1,
TSPAN14, TSPAN4, UAP1, UBE2D3, UBE2R2, UBE2W, UBE3A, UGCG, UHRF2, UQCC2, UQCRC2, USP12, USP3, VAT1L, VGF, WNK4, WNT7B, YWHAQ, YWHAZ, ZBTB12, ZFC3H1, ZFP36L1, ZMYM3, ZNF185, ZNF217
